Organism: Homo sapiens
Source: Harmonizome dataset NIBR DRUG-seq U2OS MoA Box Gene Expression Profiles
Set type: drug perturbation
Association: gene-drug perturbation associations by differential expression of gene following drug perturbation
Measurement: gene expression by RNA-seq

Increased expression (84):
- UBC (ubiquitin C)
- SCN4A (sodium voltage-gated channel alpha subunit 4)
- ROMO1 (reactive oxygen species modulator 1)
- NDUFA11 (NADH:ubiquinone oxidoreductase subunit A11)
- FAU (FAU ubiquitin like and ribosomal protein S30 fusion)
- RPS5 (ribosomal protein S5)
- RPS11 (ribosomal protein S11)
- TIMP1 (TIMP metallopeptidase inhibitor 1)
- NDUFS7 (NADH:ubiquinone oxidoreductase core subunit S7)
- LSM7 (LSM7 homolog, U6 small nuclear RNA and mRNA degradation associated)
- JPT1 (Jupiter microtubule associated homolog 1)
- RPL18 (ribosomal protein L18)
- CSNK2B (casein kinase 2 beta)
- C19orf33 (chromosome 19 open reading frame 33)
- UBB (ubiquitin B)
- NME1 (NME/NM23 nucleoside diphosphate kinase 1)
- CDC20 (cell division cycle 20)
- ELOB (elongin B)
- MRPL14 (mitochondrial ribosomal protein L14)
- ATOX1 (antioxidant 1 copper chaperone)
- TIMM8B (translocase of inner mitochondrial membrane 8 homolog B)
- RPL37A (ribosomal protein L37a)
- SSR4 (signal sequence receptor subunit 4)
- TIMM10 (translocase of inner mitochondrial membrane 10)
- RPS15 (ribosomal protein S15)
- UQCC3 (ubiquinol-cytochrome c reductase complex assembly factor 3)
- RPL38 (ribosomal protein L38)
- COX8A (cytochrome c oxidase subunit 8A)
- GSDMD (gasdermin D)
- LCA5 (lebercilin LCA5)
- BLVRB (biliverdin reductase B)
- S100A11 (S100 calcium binding protein A11)
- TUBA3C (tubulin alpha 3c)
- PSMB6 (proteasome 20S subunit beta 6)
- RPLP2 (ribosomal protein lateral stalk subunit P2)
- GSTP1 (glutathione S-transferase pi 1)
- PSMB3 (proteasome 20S subunit beta 3)
- SCAND1 (SCAN domain containing 1)
- RPL36 (ribosomal protein L36)
- KRT17 (keratin 17)
- RPL18A (ribosomal protein L18a)
- NDUFA3 (NADH:ubiquinone oxidoreductase subunit A3)
- HSPB1 (heat shock protein family B (small) member 1)
- S100A6 (S100 calcium binding protein A6)
- NDUFV1 (NADH:ubiquinone oxidoreductase core subunit V1)
- MRPL52 (mitochondrial ribosomal protein L52)
- PHPT1 (phosphohistidine phosphatase 1)
- GAPDH (glyceraldehyde-3-phosphate dehydrogenase)
- PFN1 (profilin 1)
- RPS16 (ribosomal protein S16)
- UQCR11 (ubiquinol-cytochrome c reductase, complex III subunit XI)
- KRT18 (keratin 18)
- RPS3 (ribosomal protein S3)
- RPS21 (ribosomal protein S21)
- RPS9 (ribosomal protein S9)
- TUBB4B (tubulin beta 4B class IVb)
- ASL (argininosuccinate lyase)
- RPS29 (ribosomal protein S29)
- UBE2C (ubiquitin conjugating enzyme E2 C)
- TUFM (Tu translation elongation factor, mitochondrial)
- DTYMK (deoxythymidylate kinase)
- LOC112694756 (uncharaterized LOC112694756)
- UBL5 (ubiquitin like 5)
- SNRPD2 (small nuclear ribonucleoprotein D2 polypeptide)
- TUBA1B (tubulin alpha 1b)
- SCO2 (synthesis of cytochrome C oxidase 2)
- NDUFA13 (NADH:ubiquinone oxidoreductase subunit A13)
- ATP5MF (ATP synthase membrane subunit f)
- PSMC3 (proteasome 26S subunit, ATPase 3)
- PSME2 (proteasome activator subunit 2)
- POLR2L (RNA polymerase II, I and III subunit L)
- UQCRC1 (ubiquinol-cytochrome c reductase core protein 1)
- MRPS25 (mitochondrial ribosomal protein S25)
- PHGDH (phosphoglycerate dehydrogenase)
- TNNI3 (troponin I3, cardiac type)
- RPLP1 (ribosomal protein lateral stalk subunit P1)
- TMEM205 (transmembrane protein 205)
- S100A9 (S100 calcium binding protein A9)
- CIAO2B (cytosolic iron-sulfur assembly component 2B)
- RPS10 (ribosomal protein S10)
- EIF5AL1 (eukaryotic translation initiation factor 5A like 1)
- EDF1 (endothelial differentiation related factor 1)
- RPL28 (ribosomal protein L28)
- POLR2G (RNA polymerase II subunit G)

Decreased expression (102):
- NIPSNAP2 (nipsnap homolog 2)
- UTP20 (UTP20 small subunit processome component)
- XPO5 (exportin 5)
- PRPSAP1 (phosphoribosyl pyrophosphate synthetase associated protein 1)
- MARCKSL1 (MARCKS like 1)
- SRSF8 (serine and arginine rich splicing factor 8)
- ACTN1 (actinin alpha 1)
- HIRA (histone cell cycle regulator)
- HNRNPA2B1 (heterogeneous nuclear ribonucleoprotein A2/B1)
- POLR1A (RNA polymerase I subunit A)
- ARF1 (ARF GTPase 1)
- MTPN (myotrophin)
- ATP6V0C (ATPase H+ transporting V0 subunit c)
- RBL1 (RB transcriptional corepressor like 1)
- POTEF (POTE ankyrin domain family member F)
- ACO1 (aconitase 1)
- REV1 (REV1 DNA directed polymerase)
- PCBP1 (poly(rC) binding protein 1)
- HAUS2 (HAUS augmin like complex subunit 2)
- HDAC1 (histone deacetylase 1)
- YBX3 (Y-box binding protein 3)
- AGPAT1 (1-acylglycerol-3-phosphate O-acyltransferase 1)
- CKAP4 (cytoskeleton associated protein 4)
- NOL6 (nucleolar protein 6)
- GID8 (GID complex subunit 8 homolog)
- DDX11 (DEAD/H-box helicase 11)
- SLC2A11 (solute carrier family 2 member 11)
- CYFIP1 (cytoplasmic FMR1 interacting protein 1)
- OGT (O-linked N-acetylglucosamine (GlcNAc) transferase)
- TMEM200C (transmembrane protein 200C)
- TP53INP1 (tumor protein p53 inducible nuclear protein 1)
- DUSP16 (dual specificity phosphatase 16)
- IREB2 (iron responsive element binding protein 2)
- APLP2 (amyloid beta precursor like protein 2)
- TXNRD1 (thioredoxin reductase 1)
- ZNF691 (zinc finger protein 691)
- AAGAB (alpha and gamma adaptin binding protein)
- PDCD6IP (programmed cell death 6 interacting protein)
- STRN4 (striatin 4)
- ZMYND19 (zinc finger MYND-type containing 19)
- RACGAP1 (Rac GTPase activating protein 1)
- NFKBIB (NFKB inhibitor beta)
- NEIL2 (nei like DNA glycosylase 2)
- PRPS2 (phosphoribosyl pyrophosphate synthetase 2)
- ZC3H12A (zinc finger CCCH-type containing 12A)
- GLRX5 (glutaredoxin 5)
- PTPRM (protein tyrosine phosphatase receptor type M)
- TXNDC11 (thioredoxin domain containing 11)
- KMT2E (lysine methyltransferase 2E (inactive))
- SOCS4 (suppressor of cytokine signaling 4)
- PSMF1 (proteasome inhibitor subunit 1)
- UNC13D (unc-13 homolog D)
- THAP11 (THAP domain containing 11)
- GANC (glucosidase alpha, neutral C)
- CMPK1 (cytidine/uridine monophosphate kinase 1)
- RTKN (rhotekin)
- BRD7 (bromodomain containing 7)
- NUDT3 (nudix hydrolase 3)
- TLN1 (talin 1)
- PKM (pyruvate kinase M1/2)
- TXNDC5 (thioredoxin domain containing 5)
- HNRNPAB (heterogeneous nuclear ribonucleoprotein A/B)
- GOLGA2 (golgin A2)
- RHOBTB1 (Rho related BTB domain containing 1)
- RANBP10 (RAN binding protein 10)
- AMOTL2 (angiomotin like 2)
- OGDH (oxoglutarate dehydrogenase)
- ADAMTS6 (ADAM metallopeptidase with thrombospondin type 1 motif 6)
- MEAF6 (MYST/Esa1 associated factor 6)
- RSRP1 (arginine and serine rich protein 1)
- SMIM44 (small integral membrane protein 44)
- LZTS3 (leucine zipper tumor suppressor family member 3)
- VCP (valosin containing protein)
- RNF216 (ring finger protein 216)
- HNRNPUL1 (heterogeneous nuclear ribonucleoprotein U like 1)
- CALM3 (calmodulin 3)
- KDM1A (lysine demethylase 1A)
- JPT2 (Jupiter microtubule associated homolog 2)
- DLL3 (delta like canonical Notch ligand 3)
- G3BP2 (G3BP stress granule assembly factor 2)
- POLR2M (RNA polymerase II subunit M)
- NCK2 (NCK adaptor protein 2)
- AP1B1 (adaptor related protein complex 1 subunit beta 1)
- HERC1 (HECT and RLD domain containing E3 ubiquitin protein ligase family member 1)
- SNX1 (sorting nexin 1)
- LENG8 (leukocyte receptor cluster member 8)
- ZNF580 (zinc finger protein 580)
- ELAVL1 (ELAV like RNA binding protein 1)
- YLPM1 (YLP motif containing 1)
- ANXA5 (annexin A5)
- TBC1D14 (TBC1 domain family member 14)
- ACTG1 (actin gamma 1)
- MESD (mesoderm development LRP chaperone)
- ZNF263 (zinc finger protein 263)
- KREMEN2 (kringle containing transmembrane protein 2)
- PSME3 (proteasome activator subunit 3)
- LETM2 (leucine zipper and EF-hand containing transmembrane protein 2)
- CHD4 (chromodomain helicase DNA binding protein 4)
- KDM4B (lysine demethylase 4B)
- SEC14L1 (SEC14 like lipid binding 1)
- DPP9 (dipeptidyl peptidase 9)
- RMND5A (required for meiotic nuclear division 5 homolog A)

Gene set: BD-83-QC82_0.1uM
Dose=0.1uM, (S)-Ethyl 2-(1-((S)-2-(acetylthio)-3-methylbutanamido)cyclopentanecarboxamido)-3-(4-methoxyphenyl)propanoate, Angiotensin-I Converting Enzyme (ACE) Inhibitors;Neprilysin (Enkephalinase, Neutral Endopeptidase, NEP) Inhibitors targeting ACE, MME (Novartis, 9826989)
Link: https://pubchem.ncbi.nlm.nih.gov/compound/9826989
